Perturb_13850_KO_RET_ERP126468
Homo sapiens, Harmonizome dataset PerturbAtlas Signatures of Differentially Expressed Genes for Gene Perturbations

KO perturbation targeting RET in neuroblasotma cell SK-N-AS cell line (Study accession: ERP126468) (PerturbAtlas)

Set type: gene perturbation
Association: gene-gene perturbation associations by differential expression of gene A following perturbation of gene B
Measurement: gene expression by RNA-seq

Increased expression (100):
MEST IL6ST FN1 PTK7 LUM NQO1 TPM1 CRIM1 FBLN2 TFPI2 HIF1A PTGS2 VCL GRN GALNT1 GALNT2 LOXL2 SPARC PITX3 NR2F1 CCDC80 ANKH P4HB ASS1 SQSTM1
NIBAN2 MLLT1 COL1A1 CD46 GAS1 C3 TXNRD1 MRC2 LAMA5 COL3A1 MYH9 TRIO ATP13A3 MICAL2 LAMC1 SERPINE1 PDIA3 ACTG1 PLEC TGOLN2 INHBA SERPINH1 COL4A2 COL4A1 CAPN2
ITGA1 CTSB GNS ITGB1 ITGB5 EXT1 ITGA11 LRP1 ANTXR1 CEMIP COL6A1 NID1 SLC38A2 SLC38A1 ITGA2 ITGA3 ITGAV IGF2R FKBP10 FKBP1A ADAM12 CCNA2 LAMB1 ACTN1 COL6A2
SEC14L1 MPZL1 ITPRID2 PRNP PDGFRB QSOX1 TIMP2 MMP2 COL5A1 LAMP1 KIRREL1 TTYH3 ECE1 LGALS3BP AKR1B1 TMSB4X CDH11 HEG1 FTH1 CTNNA1 PTTG1IP PHLDA1 APP IGFBP7 TGM2

Decreased expression (100):
- UPP1 (uridine phosphorylase 1)
- KCNJ8 (potassium inwardly rectifying channel subfamily J member 8)
- UNC13A (unc-13 homolog A)
- IL17RD (interleukin 17 receptor D)
- FOXR2 (forkhead box R2)
- TMEM100 (transmembrane protein 100)
- PDZD4 (PDZ domain containing 4)
- IFI44L (interferon induced protein 44 like)
- PEAR1 (platelet endothelial aggregation receptor 1)
- TPD52 (tumor protein D52)
- TERT (telomerase reverse transcriptase)
- SLC16A9 (solute carrier family 16 member 9)
- EML5 (EMAP like 5)
- EML1 (EMAP like 1)
- EFNB2 (ephrin B2)
- CHRNB2 (cholinergic receptor nicotinic beta 2 subunit)
- GAP43 (growth associated protein 43)
- DNAJA4 (DnaJ heat shock protein family (Hsp40) member A4)
- B3GNT7 (UDP-GlcNAc:betaGal beta-1,3-N-acetylglucosaminyltransferase 7)
- ZNF558 (zinc finger protein 558)
- B3GALT1 (beta-1,3-galactosyltransferase 1)
- INA (internexin neuronal intermediate filament protein alpha)
- VAMP5 (vesicle associated membrane protein 5)
- FABP5 (fatty acid binding protein 5)
- SOX18 (SRY-box transcription factor 18)
- C5orf63 (chromosome 5 open reading frame 63)
- SEMA3F (semaphorin 3F)
- ADGRB3 (adhesion G protein-coupled receptor B3)
- C6 (complement C6)
- ASIC4 (acid sensing ion channel subunit family member 4)
- UNC80 (unc-80 subunit of NALCN channel complex)
- L3MBTL4 (L3MBTL histone methyl-lysine binding protein 4)
- RASD1 (ras related dexamethasone induced 1)
- THBS4 (thrombospondin 4)
- RAB3C (RAB3C, member RAS oncogene family)
- ZNF585B (zinc finger protein 585B)
- NHSL2 (NHS like 2)
- SH3TC2 (SH3 domain and tetratricopeptide repeats 2)
- ZNF22 (zinc finger protein 22)
- PPP1R9A (protein phosphatase 1 regulatory subunit 9A)
- CABP4 (calcium binding protein 4)
- RASL10B (RAS like family 10 member B)
- ABCC2 (ATP binding cassette subfamily C member 2)
- MCF2L (MCF.2 cell line derived transforming sequence like)
- TMEM145 (transmembrane protein 145)
- PCLO (piccolo presynaptic cytomatrix protein)
- PTPRR (protein tyrosine phosphatase receptor type R)
- CLDN4 (claudin 4)
- TLR7 (toll like receptor 7)
- BCL11A (BCL11 transcription factor A)
- TMEM200B (transmembrane protein 200B)
- TEX15 (testis expressed 15, meiosis and synapsis associated)
- ISLR (immunoglobulin superfamily containing leucine rich repeat)
- NDNF (neuron derived neurotrophic factor)
- IL20RA (interleukin 20 receptor subunit alpha)
- HOOK1 (hook microtubule tethering protein 1)
- RIMS2 (regulating synaptic membrane exocytosis 2)
- CNKSR2 (connector enhancer of kinase suppressor of Ras 2)
- TNF (tumor necrosis factor)
- TCEA3 (transcription elongation factor A3)
- KCNK1 (potassium two pore domain channel subfamily K member 1)
- ZNF334 (zinc finger protein 334)
- AARD (alanine and arginine rich domain containing protein)
- CHRNA7 (cholinergic receptor nicotinic alpha 7 subunit)
- ACSS3 (acyl-CoA synthetase short chain family member 3)
- ACSS1 (acyl-CoA synthetase short chain family member 1)
- PCSK6 (proprotein convertase subtilisin/kexin type 6)
- PCDHAC1 (protocadherin alpha subfamily C, 1)
- BCL2 (BCL2 apoptosis regulator)
- RTN1 (reticulon 1)
- HSPA4L (heat shock protein family A (Hsp70) member 4 like)
- PRUNE2 (prune homolog 2 with BCH domain)
- PLCL1 (phospholipase C like 1 (inactive))
- IGSF9 (immunoglobulin superfamily member 9)
- SPTBN2 (spectrin beta, non-erythrocytic 2)
- APBA1 (amyloid beta precursor protein binding family A member 1)
- LAMP5 (lysosome associated membrane protein 5)
- ABCD2 (ATP binding cassette subfamily D member 2)
- CDC25A (cell division cycle 25A)
- SBK1 (SH3 domain binding kinase 1)
- MAP3K21 (mitogen-activated protein kinase kinase kinase 21)
- EGLN3 (egl-9 family hypoxia inducible factor 3)
- TCF7 (transcription factor 7)
- ISLR2 (immunoglobulin superfamily containing leucine rich repeat 2)
- ADAMTS17 (ADAM metallopeptidase with thrombospondin type 1 motif 17)
- TRAF1 (TNF receptor associated factor 1)
- LCP1 (lymphocyte cytosolic protein 1)
- NPAS3 (neuronal PAS domain protein 3)
- CHRM3 (cholinergic receptor muscarinic 3)
- DIABLO (diablo IAP-binding mitochondrial protein)
- ELN (elastin)
- ROR2 (ROR family WNT receptor 2)
- ROR1 (ROR family WNT receptor 1)
- RAB39A (RAB39A, member RAS oncogene family)
- FZD3 (frizzled class receptor 3)
- RAPGEF4 (Rap guanine nucleotide exchange factor 4)
- NSG2 (neuronal vesicle trafficking associated 2)
- SCN3A (sodium voltage-gated channel alpha subunit 3)
- DAND5 (DAN domain BMP antagonist family member 5)
- MAST1 (microtubule associated serine/threonine kinase 1)
